CPC010 A375 6H-stock1n-27488-10.0
Homo sapiens, Enrichr library LINCS L1000 Chem Pert

Set type: genes differentially expressed after treatment with a drug or compound
Resource: https://clue.io/

Up-regulated or higher (116):
- HDGFL3 (HDGF like 3)
- PTK2B (protein tyrosine kinase 2 beta)
- BCLAF1 (BCL2 associated transcription factor 1)
- DTL (denticleless E3 ubiquitin protein ligase adapter)
- PTPN22 (protein tyrosine phosphatase non-receptor type 22)
- HLTF (helicase like transcription factor)
- NR0B2 (nuclear receptor subfamily 0 group B member 2)
- PHKB (phosphorylase kinase regulatory subunit beta)
- GRN (granulin precursor)
- MLN (motilin)
- ARHGEF3 (Rho guanine nucleotide exchange factor 3)
- CCL25 (C-C motif chemokine ligand 25)
- TLCD3A (TLC domain containing 3A)
- CARMIL1 (capping protein regulator and myosin 1 linker 1)
- FAIM (Fas apoptotic inhibitory molecule)
- ARHGAP19 (Rho GTPase activating protein 19)
- DCAF11 (DDB1 and CUL4 associated factor 11)
- DICER1 (dicer 1, ribonuclease III)
- ST18 (ST18 C2H2C-type zinc finger transcription factor)
- EHD1 (EH domain containing 1)
- CEP76 (centrosomal protein 76)
- BCKDK (branched chain keto acid dehydrogenase kinase)
- ITGA2B (integrin subunit alpha 2b)
- ATXN2L (ataxin 2 like)
- DDX28 (DEAD-box helicase 28)
- CLDN7 (claudin 7)
- SYK (spleen associated tyrosine kinase)
- CHCHD7 (coiled-coil-helix-coiled-coil-helix domain containing 7)
- CCND1 (cyclin D1)
- HMGA2 (high mobility group AT-hook 2)
- CYP2E1 (cytochrome P450 family 2 subfamily E member 1)
- KLF6 (KLF transcription factor 6)
- DCUN1D4 (defective in cullin neddylation 1 domain containing 4)
- IGLV6-57 (immunoglobulin lambda variable 6-57)
- PAX4 (paired box 4)
- KNL1 (kinetochore scaffold 1)
- CEP104 (centrosomal protein 104)
- PHGDH (phosphoglycerate dehydrogenase)
- HFE (homeostatic iron regulator)
- MELK (maternal embryonic leucine zipper kinase)
- PTPN21 (protein tyrosine phosphatase non-receptor type 21)
- CEP72 (centrosomal protein 72)
- APOE (apolipoprotein E)
- FZD3 (frizzled class receptor 3)
- TCP10L3 (t-complex 10 like 3 (pseudogene))
- ART1 (ADP-ribosyltransferase 1)
- ADCY2 (adenylate cyclase 2)
- CDC14A (cell division cycle 14A)
- DDX18 (DEAD-box helicase 18)
- PID1 (phosphotyrosine interaction domain containing 1)
- H2AC11 (H2A clustered histone 11)
- AGO2 (argonaute RISC catalytic component 2)
- SPOCK1 (SPARC (osteonectin), cwcv and kazal like domains proteoglycan 1)
- ARHGAP22 (Rho GTPase activating protein 22)
- NOTCH1 (notch receptor 1)
- SMC1A (structural maintenance of chromosomes 1A)
- IGHM (immunoglobulin heavy constant mu)
- FLJ42627 (uncharacterized LOC645644)
- AQP1 (aquaporin 1 (Colton blood group))
- PLCE1 (phospholipase C epsilon 1)
- CACYBP (calcyclin binding protein)
- BTF3P11 (basic transcription factor 3 pseudogene 11)
- RNGTT (RNA guanylyltransferase and 5'-phosphatase)
- CPD (carboxypeptidase D)
- CCR9 (C-C motif chemokine receptor 9)
- EPOR (erythropoietin receptor)
- HNF4G (hepatocyte nuclear factor 4 gamma)
- HSP90B1 (heat shock protein 90 beta family member 1)
- HIGD1B (HIG1 hypoxia inducible domain family member 1B)
- EPB41L3 (erythrocyte membrane protein band 4.1 like 3)
- GTF2H2B (general transcription factor IIH subunit 2B (pseudogene))
- REG1CP (regenerating family member 1 gamma, pseudogene)
- CNMD (chondromodulin)
- B9D2 (B9 domain containing 2)
- HOMER2 (homer scaffold protein 2)
- ATAD2 (ATPase family AAA domain containing 2)
- ATG13 (autophagy related 13)
- ATXN10 (ataxin 10)
- C6orf62 (chromosome 6 open reading frame 62)
- HSD17B11 (hydroxysteroid 17-beta dehydrogenase 11)
- ARID5B (AT-rich interaction domain 5B)
- EMC7 (ER membrane protein complex subunit 7)
- KCNJ3 (potassium inwardly rectifying channel subfamily J member 3)
- DDX19A (DEAD-box helicase 19A)
- FOXC2 (forkhead box C2)
- TLR5 (toll like receptor 5)
- ADH5 (alcohol dehydrogenase 5 (class III), chi polypeptide)
- UBE2C (ubiquitin conjugating enzyme E2 C)
- ATP1A1 (ATPase Na+/K+ transporting subunit alpha 1)
- NKAPD1 (NKAP domain containing 1)
- SYTL2 (synaptotagmin like 2)
- ZNF148 (zinc finger protein 148)
- NPTN (neuroplastin)
- CACNA1I (calcium voltage-gated channel subunit alpha1 I)
- BIRC2 (baculoviral IAP repeat containing 2)
- BCL10 (BCL10 immune signaling adaptor)
- C19orf53 (chromosome 19 open reading frame 53)
- SLC27A3 (solute carrier family 27 member 3)
- APOOL (apolipoprotein O like)
- KIRREL1 (kirre like nephrin family adhesion molecule 1)
- HIGD2A (HIG1 hypoxia inducible domain family member 2A)
- LOXL3 (lysyl oxidase like 3)
- DYNC1LI2 (dynein cytoplasmic 1 light intermediate chain 2)
- ZNF586 (zinc finger protein 586)
- DECR2 (2,4-dienoyl-CoA reductase 2)
- CD44 (CD44 molecule (IN blood group))
- CAV2 (caveolin 2)
- DDB1 (damage specific DNA binding protein 1)
- RASGRP2 (RAS guanyl releasing protein 2)
- GTF2H3 (general transcription factor IIH subunit 3)
- TANK (TRAF family member associated NFKB activator)
- DGCR11 (DiGeorge syndrome critical region gene 11)
- AFF1 (ALF transcription elongation factor 1)
- HSPH1 (heat shock protein family H (Hsp110) member 1)
- HLF (HLF transcription factor, PAR bZIP family member)
- ADCYAP1 (adenylate cyclase activating polypeptide 1)

Down-regulated or lower (66):
CTSE, LRRC15, NPRL2, GNPAT, CPOX, CACNB1, DAXX, QTMAN, DLD, COPB2, SLF2, CEP135, ACSBG1, CYP3A43, G3BP1, ARHGAP33, PCM1, ZSCAN12, DTNB, POP4, ADO, HROB, CLN3, LPGAT1, FERMT2,
ALX3, TP53BP2, ARMC9, CSGALNACT2, MAPKAPK2, CALU, NRXN2, ACYP2, CSTF1, RPN1, CCL8, SKIC2, CCDC28B, ASAP3, CPNE6, FXYD6, BEX4, ADK, TMCO1, ASPH, WASF3, STAT5B, NRIP3, GGA1, IDH2,
DDX3X, EGFR, CLEC7A, BID, ASB1, CHL1, HBB, ATP6V1D, GATA3, PTPN1, KIF14, ARHGAP25, BRD4, CDKN1C, CTTN, AOAH
